Gallic acid (hydrate)_SNU-1
Homo sapiens, Harmonizome dataset Tahoe Therapeutics Tahoe 100M Perturbation Atlas

Gallic acid (hydrate) perturbation in SNU-1 cell line (Tahoe Therapeutics)

Set type: drug perturbation
Association: gene-drug perturbation associations by differential expression of gene following drug perturbation
Measurement: gene expression by RNA-seq

Increased expression (100):
HSPA5, SCD, ERO1A, TMSB4X, HSP90B1, MINDY2, ITGB1, ZNF292, KDM3A, ADAM10, NAMPT, GOLGA4, RTN4, QKI, PGK1, RBM39, KMT2E, DSCAM, PPP2R2A, ZFAND3, RNF145, NPM1, EZR, CDC73, RLF,
TBL1XR1, GARS1, AHNAK, S100A6, HSPA9, HSP90AB1, TXNIP, EIF4A2, NCKAP1, TFG, LOC112694756, EXT1, LDHA, CRIM1, PNISR, TAF1D, HNRNPU, RBPJ, SSBP2, MKLN1, FBXO11, TMEM41B, NBAS, OGA, TOP2B,
USP3, ECT2, NCOR1, EEF1A1, ARID4B, NFAT5, ADAM9, MATR3, TRA2A, BTAF1, NUP58, PTBP2, RAD21, PUM2, COG5, MARCHF6, SMNDC1, ANK2, EML4, WAC, XPO1, PPP1R15A, RAB1A, SPAG9, TOP1,
RSRC2, KMT2C, UBR5, SQSTM1, B2M, YTHDC1, PICALM, HELZ, ZCCHC7, SLMAP, FXR1, DHX15, CD55, EIF1, ELOVL5, CCNL1, WSB1, MORF4L2, DYRK1A, NIPBL, YME1L1, PJA2, DDIT4, TXNRD1, MAP4K5

Decreased expression (100):
PDE4B, RBMS3, B3GALT1, FOXP1, BMP10, CPED1, GAPDH, IMMP2L, GLI3, EGFR, DIAPH3, POTEF, CCND1, NBEA, VCL, GSE1, DLG1, CRPPA, TTC28, DPYD, EBNA1BP2, RPS8, MKI67, NPAS2, RFC3,
INPP4B, SOX6, SMC4, MTHFD1L, RPL9, TOP2A, CITED2, UNC13A, PDE7B, TPT1, IGF2, TUBA1B, ALDH1A2, CAMKMT, NUCKS1, ZMYND8, ENO2, GLI2, SHC1, RPL35A, TUBB4B, LOC102724023, TNFRSF11B, CENPF, SLC1A3,
SEMA3A, PATJ, FER1L6, AEBP2, ASPH, CUX1, CYB5B, RPL31, TSC22D1, INTS6, TJP1, MYL12B, RPL37A, KLF3, HSPB1, HEG1, S100A4, TBCA, PRUNE2, SEPTIN9, TOB1, ARHGAP25, PKP4, TAS2R14, TCF7L2,
PCNX4, ZNF438, COMMD10, FHIT, MLIP, ALDH3A2, ATAD2, ONECUT2, TPI1, HSP90AA1, SLC38A2, RAD51B, TUBB, ITGA10, VIM, GALNT10, NAV2, PLXNA2, ENOX1, SMIM44, PTPRF, RRM2, ARL4C, MICAL2, RPS3
